Gene set: CPC004 VCAP 24H-emd 386088 hydrochloride-10.0
Species: Homo sapiens
Database: Enrichr library LINCS L1000 Chem Pert
Set type: genes differentially expressed after treatment with a drug or compound
Resource: https://clue.io/

Up-regulated or higher (10):
NAXD, CRY2, CEP97, LOXL1, CDKN2D, DIPK2B, GNB5, AKT1, CLTA, CHRDL1

Down-regulated or lower (7):
ADGRA2, CCNC, EVL, IFNA14, TBC1D1, USP7, ZNF862
